Organism: Homo sapiens
Source: ChEA3 benchmark signatures
Content: genes that go down after a single transcription factor is knocked out, knocked down or overexpressed (GEO study)

Genes (302):
ACTR2, ACTR8, ADAM10, ADGRG1, AFF3, AGO2, AIFM1, AK6, AKIRIN1, ALKBH8, ANAPC13, APRT, ARID2, ARL14EP, ASB9, BANP, BCAR3, BCL10, BICRAL, BLZF1, BRCA1, BUD31, CAMKK2, CAMKMT, CAPZB,
CARD8, CBX5, CCDC174, CCDC69, CCN2, CCT6A, CD68, CD84, CDC23, CDKAL1, CDV3, CEBPB, CEBPD, CEP19, CEP350, CERS6, CERT1, CFAP20, CFDP1, CHAC2, CISD1, CITED2, CLIC6, CLOCK, CMPK1,
CMPK2, CNBP, CNNM4, CNST, COG3, COMMD8, COPS8, CPOX, CPS1, CREB1, CREBRF, CRYBG1, CTTN, CWC25, DAPP1, DBR1, DDX27, DEAF1, DECR2, DFFA, DIS3, DMC1, DPH2, DPM3, DSCC1,
DTWD2, DYRK2, EDN1, EID2, EIF1AX, ERAP2, ETS1, FAM120A, FAM162A, FAM216A, FBXO21, FCHSD2, FGGY, FHL2, FHL3, FKBP14, FTH1P3, FZD6, GADD45A, GALNT1, GAR1, GET3, GINM1, GMCL1, GMEB1,
GMNN, GNL3, GNPDA1, GPAT3, GRB2, GRWD1, GSR, H2AC8, HAUS2, HINT3, HIPK2, HMOX1, HNRNPA0, HNRNPA1P33, HNRNPA2B1, HNRNPA3, HNRNPD, HNRNPH1, HNRNPK, HNRNPM, HOOK1, HOXC4, HSD17B11, IFNAR2, IKZF2,
IKZF3, IL27RA, IMPDH2, INHBE, INO80D, ITPRIPL2, JUND, KCTD17, KIAA1191, KIF5B, KLHL18, LASP1, LBR, LEPROT, LIPA, LMOD3, LRRC47, LRRC49, LRRK2, LSM3, LSM6, LYAR, MAML2, MANF, MCMDC2,
MDFIC, ME3, MED7, MEF2C, MEX3C, MILIP, MIR1228, MLST8, MRS2, MRTO4, MSC, MT1F, MTA2, MYC, MYL12A, MZB1, N4BP2, NDUFAB1, NDUFS1, NIBAN1, NMI, NOL7, NPAT, NR3C1, NUCKS1,
NUDCD2, OPN3, OSTC, PAN3, PBX4, PCLAF, PCYOX1, PDE9A, PDHA1, PGF, PIGX, PIK3CG, PIP4K2A, PLEKHJ1, PLPP5, PLSCR3, PM20D2, POMT1, POP4, PPIB, PPP1R10, PPTC7, PRELID3B, PRPF40A, PSMC3,
PTGES3, PUM1, PYCR2, QPCTL, RAB27A, RANBP1, RARRES2, RASSF6, RBBP5, RBL1, RBM42, RBMX2, RFWD3, RFXAP, RGS21, RHOBTB3, RHOF, RNF157, RNF44, ROCK1, RPRM, RPS26, RRAGC, RTCA, RXYLT1,
RYBP, S100A10, S100A6, SAFB2, SAMSN1, SEPTIN11, SERPINB9, SERTAD2, SF3B3, SGMS1, SH2B1, SHARPIN, SIGMAR1, SIVA1, SLAMF7, SLC25A13, SLC39A6, SLC5A8, SNORD17, SNRPD3, SNX25, SOX9, SPIN1, SRCAP, SUMF2,
TBC1D25, TBCC, TBX21, TCF4, TCP1, TDRD1, TENT4B, TFE3, TIMM9, TIPE1, TMED4, TMEM17, TMEM243, TNFSF15, TNIK, TOX2, TRIB1, TRMT6, TSLIG3A, TSPYL1, TXLNG, UBN2, UFL1, UFM1, UGCG,
UQCC3, VMA22, WBP2, WDR82, WNT11, WRNIP1, XPC, XRCC2, YBX3, YY1, ZBTB4, ZBTB43, ZC2HC1A, ZDHHC17, ZFP36, ZMYND11, ZNF148, ZNF217, ZNF264, ZNF394, ZNF524, ZNF549, ZNF580, ZNF679, ZNF69,
ZNF772, ZNF784

Experiment: NR3C1 KD HUMAN GSE50588 CREEDSID GENE 2808 DOWN
